CPC006 OV7 6H-BRD-K52075040-44.4
Homo sapiens, Enrichr library LINCS L1000 Chem Pert

Set type: genes differentially expressed after treatment with a drug or compound
Resource: https://clue.io/

Up-regulated or higher (49):
- ADA2 (adenosine deaminase 2)
- ADCK2 (aarF domain containing kinase 2)
- ADRB2 (adrenoceptor beta 2)
- AKAP8L (A-kinase anchoring protein 8 like)
- ALDH3A2 (aldehyde dehydrogenase 3 family member A2)
- ANK1 (ankyrin 1)
- AP3S2 (adaptor related protein complex 3 subunit sigma 2)
- APEH (acylaminoacyl-peptide hydrolase)
- ARHGAP32 (Rho GTPase activating protein 32)
- BSPRY (B-box and SPRY domain containing)
- BTNL2 (butyrophilin like 2)
- C5 (complement C5)
- CAPN10 (calpain 10)
- CASP1 (caspase 1)
- CD40 (CD40 molecule)
- CD8A (CD8 subunit alpha)
- CFH (complement factor H)
- CMC2 (C-X9-C motif containing 2)
- CREB1 (cAMP responsive element binding protein 1)
- CSTF2 (cleavage stimulation factor subunit 2)
- DDX19A (DEAD-box helicase 19A)
- DICER1 (dicer 1, ribonuclease III)
- DPYD (dihydropyrimidine dehydrogenase)
- DTNA (dystrobrevin alpha)
- EML3 (EMAP like 3)
- ERG (ETS transcription factor ERG)
- GM2A (ganglioside GM2 activator)
- HAVCR1 (hepatitis A virus cellular receptor 1)
- HEATR1 (HEAT repeat containing 1)
- HLF (HLF transcription factor, PAR bZIP family member)
- HLTF (helicase like transcription factor)
- HMBS (hydroxymethylbilane synthase)
- HSP90B1 (heat shock protein 90 beta family member 1)
- HSPH1 (heat shock protein family H (Hsp110) member 1)
- HTR5A (5-hydroxytryptamine receptor 5A)
- IGHM (immunoglobulin heavy constant mu)
- KIF5C (kinesin family member 5C)
- MELK (maternal embryonic leucine zipper kinase)
- NPM1 (nucleophosmin 1)
- NPM3 (nucleophosmin/nucleoplasmin 3)
- NUSAP1 (nucleolar and spindle associated protein 1)
- PAPPA2 (pappalysin 2)
- PHGDH (phosphoglycerate dehydrogenase)
- POLD4 (DNA polymerase delta 4, accessory subunit)
- PTGS1 (prostaglandin-endoperoxide synthase 1)
- PTK2B (protein tyrosine kinase 2 beta)
- RRAGA (Ras related GTP binding A)
- XPO7 (exportin 7)
- ZNF586 (zinc finger protein 586)

Down-regulated or lower (71):
- AAK1 (AP2 associated kinase 1)
- ABCC8 (ATP binding cassette subfamily C member 8)
- ACAA2 (acetyl-CoA acyltransferase 2)
- ACSBG1 (acyl-CoA synthetase bubblegum family member 1)
- ADCY9 (adenylate cyclase 9)
- AFF1 (ALF transcription elongation factor 1)
- AKAP9 (A-kinase anchoring protein 9)
- AKR1C3 (aldo-keto reductase family 1 member C3)
- AKT3 (AKT serine/threonine kinase 3)
- ALDH18A1 (aldehyde dehydrogenase 18 family member A1)
- ANAPC5 (anaphase promoting complex subunit 5)
- ANK2 (ankyrin 2)
- ARHGAP26 (Rho GTPase activating protein 26)
- ARID5B (AT-rich interaction domain 5B)
- ARPP19 (cAMP regulated phosphoprotein 19)
- ASMT (acetylserotonin O-methyltransferase)
- ATP1B1 (ATPase Na+/K+ transporting subunit beta 1)
- BET1 (Bet1 golgi vesicular membrane trafficking protein)
- BMP7 (bone morphogenetic protein 7)
- CADM4 (cell adhesion molecule 4)
- CCL5 (C-C motif chemokine ligand 5)
- CD80 (CD80 molecule)
- CD82 (CD82 molecule)
- CHRM5 (cholinergic receptor muscarinic 5)
- CIB2 (calcium and integrin binding family member 2)
- CLCNKB (chloride voltage-gated channel Kb)
- CLN8 (CLN8 transmembrane ER and ERGIC protein)
- COL4A3 (collagen type IV alpha 3 chain)
- COPZ1 (coat protein complex I subunit zeta 1)
- CPNE6 (copine 6)
- CPSF7 (cleavage and polyadenylation specific factor 7)
- CRYGC (crystallin gamma C)
- DAG1 (dystroglycan 1)
- DICER1 (dicer 1, ribonuclease III)
- DNAJC1 (DnaJ heat shock protein family (Hsp40) member C1)
- DNPH1 (2'-deoxynucleoside 5'-phosphate N-hydrolase 1)
- DOP1A (DOP1 leucine zipper like protein A)
- DPF2 (double PHD fingers 2)
- DPY19L2P2 (DPY19L2 pseudogene 2)
- FPGS (folylpolyglutamate synthase)
- FTSJ1 (FtsJ RNA 2'-O-methyltransferase 1)
- GART (phosphoribosylglycinamide formyltransferase, phosphoribosylglycinamide synthetase, phosphoribosylaminoimidazole synthetase)
- GCLC (glutamate-cysteine ligase catalytic subunit)
- GGA1 (golgi associated, gamma adaptin ear containing, ARF binding protein 1)
- GJD2 (gap junction protein delta 2)
- GPAA1 (glycosylphosphatidylinositol anchor attachment 1)
- IKBKB (inhibitor of nuclear factor kappa B kinase subunit beta)
- IL16 (interleukin 16)
- IMPG2 (interphotoreceptor matrix proteoglycan 2)
- INO80B (INO80 complex subunit B)
- ITCH (itchy E3 ubiquitin protein ligase)
- KAZN (kazrin, periplakin interacting protein)
- KNOP1 (lysine rich nucleolar protein 1)
- KYAT3 (kynurenine aminotransferase 3)
- LBP (lipopolysaccharide binding protein)
- LDB3 (LIM domain binding 3)
- LINC01565 (long independently transcribed non-coding RNA 1565)
- LMO4 (LIM domain only 4)
- LPGAT1 (lysophosphatidylglycerol acyltransferase 1)
- MAPKBP1 (mitogen-activated protein kinase binding protein 1)
- MTERF3 (mitochondrial transcription termination factor 3)
- NOC2L (NOC2 like nucleolar associated transcriptional repressor)
- PPP2R5D (protein phosphatase 2 regulatory subunit B'delta)
- RAB11FIP2 (RAB11 family interacting protein 2)
- RRN3 (RNA polymerase I transcription factor RRN3)
- SGF29 (SAGA complex associated factor 29)
- TAFAZZIN (tafazzin, phospholipid-lysophospholipid transacylase)
- TBPL1 (TATA-box binding protein like 1)
- ULK2 (unc-51 like autophagy activating kinase 2)
- XBP1 (X-box binding protein 1)
- ZFAND5 (zinc finger AN1-type containing 5)
